# CPC017 A549 6H-nafadotride-10.0

Organism: Homo sapiens
Source: Enrichr library LINCS L1000 Chem Pert
Set type: genes differentially expressed after treatment with a drug or compound
Resource: https://clue.io/

Up-regulated or higher (86):
- ABR (ABR activator of RhoGEF and GTPase)
- ACOX1 (acyl-CoA oxidase 1)
- ACTB (actin beta)
- ADA (adenosine deaminase)
- ADRA1A (adrenoceptor alpha 1A)
- ADRB3 (adrenoceptor beta 3)
- AFF1 (ALF transcription elongation factor 1)
- ALOX5AP (arachidonate 5-lipoxygenase activating protein)
- APOE (apolipoprotein E)
- APOOL (apolipoprotein O like)
- ARHGAP12 (Rho GTPase activating protein 12)
- ARID4B (AT-rich interaction domain 4B)
- ATF2 (activating transcription factor 2)
- BRD3OS (BRD3 opposite strand)
- BTF3P11 (basic transcription factor 3 pseudogene 11)
- CA3 (carbonic anhydrase 3)
- CALY (calcyon neuron specific vesicular protein)
- CCDC30 (coiled-coil domain containing 30)
- COPS7B (COP9 signalosome subunit 7B)
- COPS8 (COP9 signalosome subunit 8)
- CPNE6 (copine 6)
- CPOX (coproporphyrinogen oxidase)
- CSK (C-terminal Src kinase)
- CTSL (cathepsin L)
- CUL9 (cullin 9)
- CYP4A11 (cytochrome P450 family 4 subfamily A member 11)
- DLEC1 (DLEC1 cilia and flagella associated protein)
- DPT (dermatopontin)
- DTNA (dystrobrevin alpha)
- DTX2 (deltex E3 ubiquitin ligase 2)
- FBXO9 (F-box protein 9)
- FTSJ1 (FtsJ RNA 2'-O-methyltransferase 1)
- GART (phosphoribosylglycinamide formyltransferase, phosphoribosylglycinamide synthetase, phosphoribosylaminoimidazole synthetase)
- GCLC (glutamate-cysteine ligase catalytic subunit)
- GNRHR (gonadotropin releasing hormone receptor)
- HAVCR1 (hepatitis A virus cellular receptor 1)
- HSPG2 (heparan sulfate proteoglycan 2)
- HTR5A (5-hydroxytryptamine receptor 5A)
- HUNK (hormonally up-regulated Neu-associated kinase)
- HUS1 (HUS1 checkpoint clamp component)
- IDUA (alpha-L-iduronidase)
- IGHM (immunoglobulin heavy constant mu)
- IGHMBP2 (immunoglobulin mu DNA binding protein 2)
- IL16 (interleukin 16)
- IL5RA (interleukin 5 receptor subunit alpha)
- INTS9 (integrator complex subunit 9)
- ITGA2B (integrin subunit alpha 2b)
- KCNK5 (potassium two pore domain channel subfamily K member 5)
- KCNMA1 (potassium calcium-activated channel subfamily M alpha 1)
- KLF3-AS1 (KLF3 antisense RNA 1)
- KNG1 (kininogen 1)
- KRT5 (keratin 5)
- LAMA2 (laminin subunit alpha 2)
- LCN2 (lipocalin 2)
- LMO4 (LIM domain only 4)
- MAP2K2 (mitogen-activated protein kinase kinase 2)
- MARS1 (methionyl-tRNA synthetase 1)
- MEIS3P1 (Meis homeobox 3 pseudogene 1)
- MLEC (malectin)
- NBR1 (NBR1 autophagy cargo receptor)
- NCR3 (natural cytotoxicity triggering receptor 3)
- NPR1 (natriuretic peptide receptor 1)
- NR4A3 (nuclear receptor subfamily 4 group A member 3)
- NRF1 (nuclear respiratory factor 1)
- NTRK2 (neurotrophic receptor tyrosine kinase 2)
- P2RY2 (purinergic receptor P2Y2)
- PCNA (proliferating cell nuclear antigen)
- PDK3 (pyruvate dehydrogenase kinase 3)
- PIP4K2A (phosphatidylinositol-5-phosphate 4-kinase type 2 alpha)
- PLIN3 (perilipin 3)
- PPP1R7 (protein phosphatase 1 regulatory subunit 7)
- PRAF2 (PRA1 domain family member 2)
- PRR14 (proline rich 14)
- PSG3 (pregnancy specific beta-1-glycoprotein 3)
- RTN3 (reticulon 3)
- SLC25A4 (solute carrier family 25 member 4)
- TALDO1 (transaldolase 1)
- TANC2 (tetratricopeptide repeat, ankyrin repeat and coiled-coil containing 2)
- TAOK2 (TAO kinase 2)
- TBC1D1 (TBC1 domain family member 1)
- THRA (thyroid hormone receptor alpha)
- TMEM94 (transmembrane protein 94)
- TOR1AIP1 (torsin 1A interacting protein 1)
- WWOX (WW domain containing oxidoreductase)
- YME1L1 (YME1 like 1 ATPase)
- ZNF329 (zinc finger protein 329)

Down-regulated or lower (39):
- CACNG4 (calcium voltage-gated channel auxiliary subunit gamma 4)
- CD2BP2 (CD2 cytoplasmic tail binding protein 2)
- DNAH17 (dynein axonemal heavy chain 17)
- BAHD1 (bromo adjacent homology domain containing 1)
- LSS (lanosterol synthase)
- HDLBP (high density lipoprotein binding protein)
- AKR1C1 (aldo-keto reductase family 1 member C1)
- FPR3 (formyl peptide receptor 3)
- FAM135A (family with sequence similarity 135 member A)
- DDX3X (DEAD-box helicase 3 X-linked)
- DMP1 (dentin matrix acidic phosphoprotein 1)
- ASAP3 (ArfGAP with SH3 domain, ankyrin repeat and PH domain 3)
- EDNRB (endothelin receptor type B)
- ZNF862 (zinc finger protein 862)
- ADAMTS2 (ADAM metallopeptidase with thrombospondin type 1 motif 2)
- TNFRSF4 (TNF receptor superfamily member 4)
- FAM163A (family with sequence similarity 163 member A)
- KCTD5 (potassium channel tetramerization domain containing 5)
- DHX34 (DExH-box helicase 34)
- CNTNAP1 (contactin associated protein 1)
- HSD17B12 (hydroxysteroid 17-beta dehydrogenase 12)
- MYLK (myosin light chain kinase)
- ERG (ETS transcription factor ERG)
- RAI14 (retinoic acid induced 14)
- PPID (peptidylprolyl isomerase D)
- ABHD5 (abhydrolase domain containing 5, lysophosphatidic acid acyltransferase)
- ARTN (artemin)
- CETN2 (centrin 2)
- CLPP (caseinolytic mitochondrial matrix peptidase proteolytic subunit)
- ETS2 (ETS proto-oncogene 2, transcription factor)
- ESRRA (estrogen related receptor alpha)
- GHITM (growth hormone inducible transmembrane protein)
- BIN1 (bridging integrator 1)
- CREBBP (CREB binding lysine acetyltransferase)
- PTPRK (protein tyrosine phosphatase receptor type K)
- AHSA1 (activator of HSP90 ATPase activity 1)
- ADGRB1 (adhesion G protein-coupled receptor B1)
- PRDM16 (PR/SET domain 16)
- DUT (deoxyuridine triphosphatase)
